Organism: Homo sapiens
Source: Harmonizome dataset LINCS L1000 CMAP Signatures of Differentially Expressed Genes for Small Molecules
Set type: small molecule perturbation
Association: gene-small molecule associations by differential expression of gene following small molecule perturbation
Measurement: gene expression by L1000 assay

Increased expression (84):
- 1060P11.3
- AAMDC (adipogenesis associated Mth938 domain containing)
- AKR7A2 (aldo-keto reductase family 7 member A2)
- ANXA4 (annexin A4)
- APPBP2 (amyloid beta precursor protein binding protein 2)
- ASAP2 (ArfGAP with SH3 domain, ankyrin repeat and PH domain 2)
- BEX1 (brain expressed X-linked 1)
- BNIP3L (BCL2 interacting protein 3 like)
- BTBD3 (BTB domain containing 3)
- BZW2 (basic leucine zipper and W2 domains 2)
- CASP7 (caspase 7)
- CCDC92 (coiled-coil domain containing 92)
- CCNG2 (cyclin G2)
- CDKN1A (cyclin dependent kinase inhibitor 1A)
- CEMIP2 (cell migration inducing hyaluronidase 2)
- CLCN3 (Cl-/H+ antiporter 3)
- COL13A1 (collagen type XIII alpha 1 chain)
- COL21A1 (collagen type XXI alpha 1 chain)
- CPNE3 (copine 3)
- CTSA (cathepsin A)
- DDAH2 (DDAH family member 2, ADMA-independent)
- DDX3Y (DEAD-box helicase 3 Y-linked)
- DEFB1 (defensin beta 1)
- DUSP10 (dual specificity phosphatase 10)
- DUSP6 (dual specificity phosphatase 6)
- DYNLRB1 (dynein light chain roadblock-type 1)
- EIF1AY (eukaryotic translation initiation factor 1A Y-linked)
- FAM50A (family with sequence similarity 50 member A)
- GPNMB (glycoprotein nmb)
- GRN (granulin precursor)
- GSN (gelsolin)
- GSTM3 (glutathione S-transferase mu 3)
- GSTT1 (glutathione S-transferase theta 1)
- H1-2 (H1.2 linker histone, cluster member)
- H2AC6 (H2A clustered histone 6)
- H2BC12 (H2B clustered histone 12)
- H2BC12L (H2B clustered histone 12 like)
- H2BC5 (H2B clustered histone 5)
- H3C10 (H3 clustered histone 10)
- HSPA1A (heat shock protein family A (Hsp70) member 1A)
- IER5 (immediate early response 5)
- IL6ST (interleukin 6 cytokine family signal transducer)
- JAG1 (jagged canonical Notch ligand 1)
- KDM5D (lysine demethylase 5D)
- KIF2C (kinesin family member 2C)
- KLF4 (KLF transcription factor 4)
- LAGE3 (L antigen family member 3)
- LCN2 (lipocalin 2)
- LGALS1 (galectin 1)
- LGMN (legumain)
- NBPF10 (NBPF member 10)
- NDRG1 (N-myc downstream regulated 1)
- NEU1 (neuraminidase 1)
- NOTCH2NLA (notch 2 N-terminal like A)
- NPC2 (NPC intracellular cholesterol transporter 2)
- NPIPB3 (nuclear pore complex interacting protein family member B3)
- OXA1L (OXA1L mitochondrial inner membrane insertase)
- PALLD (palladin, cytoskeletal associated protein)
- PDZK1IP1 (PDZK1 interacting protein 1)
- PLPP3 (phospholipid phosphatase 3)
- PMAIP1 (phorbol-12-myristate-13-acetate-induced protein 1)
- PNMA1 (PNMA family member 1)
- PRAME (PRAME nuclear receptor transcriptional regulator)
- PTCH1 (patched 1)
- RAB31 (RAB31, member RAS oncogene family)
- RETREG2 (reticulophagy regulator family member 2)
- RPS4Y1 (ribosomal protein S4 Y-linked 1)
- RRAGC (Ras related GTP binding C)
- SAT1 (spermidine/spermine N1-acetyltransferase 1)
- SCAND1 (SCAN domain containing 1)
- SOSTDC1 (sclerostin domain containing 1)
- SQSTM1 (sequestosome 1)
- SST (somatostatin)
- STXBP1 (syntaxin binding protein 1)
- TAX1BP1 (Tax1 binding protein 1)
- TGFBI (transforming growth factor beta induced)
- TIMP2 (TIMP metallopeptidase inhibitor 2)
- TKTL1 (transketolase like 1)
- TM7SF2 (transmembrane 7 superfamily member 2)
- TNFSF10 (TNF superfamily member 10)
- TRA2A (transformer 2 alpha homolog)
- TUBA1A (tubulin alpha 1a)
- UBE2A (ubiquitin conjugating enzyme E2 A)
- WASHC4 (WASH complex subunit 4)

Decreased expression (67):
- AQP3 (aquaporin 3 (Gill blood group))
- AREG (amphiregulin)
- ATF5 (activating transcription factor 5)
- AUTS2 (activator of transcription and developmental regulator AUTS2)
- AZGP1 (alpha-2-glycoprotein 1, zinc-binding)
- BCAT1 (branched chain amino acid transaminase 1)
- CALB1 (calbindin 1)
- CAV1 (caveolin 1)
- CCDC86 (coiled-coil domain containing 86)
- CCNA2 (cyclin A2)
- CEMIP (cell migration inducing hyaluronidase 1)
- CHORDC1 (cysteine and histidine rich domain containing 1)
- COL10A1 (collagen type X alpha 1 chain)
- COL15A1 (collagen type XV alpha 1 chain)
- COL6A2 (collagen type VI alpha 2 chain)
- CRYZ (crystallin zeta)
- CXCL12 (C-X-C motif chemokine ligand 12)
- DAZAP1 (DAZ associated protein 1)
- EIF1AX (eukaryotic translation initiation factor 1A X-linked)
- EIF5A (eukaryotic translation initiation factor 5A)
- EREG (epiregulin)
- FABP5 (fatty acid binding protein 5)
- FGFBP1 (fibroblast growth factor binding protein 1)
- FOSL1 (FOS like 1, AP-1 transcription factor subunit)
- FSCN1 (fascin actin-bundling protein 1)
- FXYD5 (FXYD domain containing ion transport regulator 5)
- GBP2 (guanylate binding protein 2)
- IARS1 (isoleucyl-tRNA synthetase 1)
- IFRD2 (interferon related developmental regulator 2)
- IGF1 (insulin like growth factor 1)
- IPO13 (importin 13)
- IPO5 (importin 5)
- KRT18 (keratin 18)
- LMNB1 (lamin B1)
- LOXL1 (lysyl oxidase like 1)
- MAL (mal, T cell differentiation protein (MAL blood group))
- MRTO4 (MRT4 homolog, ribosome maturation factor)
- MSH6 (mutS homolog 6)
- MYC (MYC proto-oncogene, bHLH transcription factor)
- NLGN4X (neuroligin 4 X-linked)
- NOLC1 (nucleolar and coiled-body phosphoprotein 1)
- PAICS (phosphoribosylaminoimidazole carboxylase and phosphoribosylaminoimidazolesuccinocarboxamide synthase)
- PDLIM1 (PDZ and LIM domain 1)
- PEA15 (proliferation and apoptosis adaptor protein 15)
- PIP (prolactin induced protein)
- POLE2 (DNA polymerase epsilon 2, accessory subunit)
- PXMP2 (peroxisomal membrane protein 2)
- PYCR1 (pyrroline-5-carboxylate reductase 1)
- RAD23B (RAD23 nucleotide excision repair protein B)
- RAI14 (retinoic acid induced 14)
- RCC1 (regulator of chromosome condensation 1)
- RFC3 (replication factor C subunit 3)
- RRS1 (regulator of ribosome synthesis 1)
- SCEL (sciellin)
- SET (SET nuclear proto-oncogene)
- SLC38A1 (solute carrier family 38 member 1)
- SORL1 (sortilin related receptor 1)
- SPARC (secreted protein acidic and cysteine rich)
- SRM (spermidine synthase)
- ST6GAL1 (ST6 beta-galactoside alpha-2,6-sialyltransferase 1)
- STS (steroid sulfatase)
- THBS2 (thrombospondin 2)
- TMEM109 (transmembrane protein 109)
- TMPO (thymopoietin)
- TRIM14 (tripartite motif containing 14)
- XIST (X inactive specific transcript)
- ZNF232 (zinc finger protein 232)

Gene set: BRD-K36363294_I-BET151_HT29_24_h_1.11_um
